LMX1B
Homo sapiens, Harmonizome dataset LINCS L1000 CMAP CRISPR Knockout Consensus Signatures

LIM homeobox transcription factor 1, beta. This gene encodes a member of LIM-homeodomain family of proteins containing two N-terminal zinc-binding LIM domains, 1 homeodomain, and a C-terminal glutamine-rich domain. It functions as a transcription factor, and is essential for the normal development of dorsal limb structures, the glomerular basement membrane, the anterior segment of the eye, and dopaminergic and serotonergic neurons. Mutations in this gene are associated with nail-patella syndrome. Alternatively spliced transcript variants encoding different isoforms have been found for this gene. [provided by RefSeq, Mar 2010] (NCBI Entrez Gene Database, 4010)

Link: https://ncbi.nlm.nih.gov/gene/4010
Set type: gene perturbation
Association: gene-gene associations by differential expression of gene A following perturbation of gene B
Measurement: gene expression by L1000 assay

Increased expression (250):
GNAS, IKBKE, TNFSF10, S100A7, GZMK, PRDX2, NELL2, GPC3, C3, CDH3, COCH, MMP11, GZMA, KRT17, AKR1B10, PTK2, A2M, IL2RB, PRF1, FABP4, ASPH, SPARC, NDN, TBX3, GPR171,
CD27, LAPTM4B, LXN, KRT13, SPRR3, PLAT, CCNG1, OAS1, PI3, SPRR2B, FCMR, CHI3L2, CD48, S100A10, ITGA6, ACAT2, HACD1, IFI16, TGFBR2, RNF167, STXBP2, SIRPG, HEY1, CXCL13, KRT15,
STAT3, SPRR1A, CADM1, SPRR1B, PARP4, ITK, LHFPL6, CD2, NEDD9, DEFB4A, IL32, ASAP1, RNASET2, CD59, CX3CL1, SCD, LMO3, SFRP1, XIC, CD53, AOC3, EEF1A2, MOXD1, ARL6IP5, GPX1,
AP1S2, AIM2, SLC4A1, HOPX, IVL, MMD, IL6ST, CCR5, ZCCHC24, NDRG2, PRMT1, CNN2, MIA, OASL, KLRB1, ARHGEF6, TMEM204, SPTSSA, CD8B, ACTG2, MFAP4, ISG20, GIMAP5, ID3, S100A2,
NKG7, ELK3, ASPN, CHRDL1, DUOX2, CCND2, PRRX1, WIF1, ENTPD1, SLAMF7, RARRES2, TMPRSS11E, SEC23A, PLS3, ALDOA, GPR65, CARHSP1, ACTN2, LCP2, CCL5, EPHB2, CD3E, SVIL, HSPB8, WSB2,
ASH2L, LAMC2, SCD5, RPN2, ALDH9A1, ACP6, IRF8, HSP90B1, FERMT1, RPP40, TRH, BCL11B, MYH10, LGALS3BP, CX3CR1, FABP7, RBM3, CD3D, TESC, SKIC8, NPM1, GPX2, GYPC, ARPC5, SNCA,
LTB, TRMT2B, HPGD, GZMH, C1S, SERPINA3, NHS, TP63, SPARCL1, PLK1, REEP5, SORBS1, FXYD3, PEBP1, AMDHD2, LCP1, CD8A, CLCN3, CBFB, DMAC2L, NMB, KRT18, SNX10, PMEL, MRPS33,
DCHS1, MARCKS, KRT14, S100B, GZMB, STOM, MARCKSL1, MDFIC, ANOS1, RPL36, EVL, CLCA1, ACTN1, SUB1, TNNC1, SP110, SLA, RGS5, RPS6KA3, LBH, CEACAM1, GNLY, SNRPB, COL15A1, ATOX1,
PADI2, HAUS4, TGM2, RPS5, PSMA7, SAMHD1, SYNGR3, UBB, MYBPC1, NDUFB1, PIK3CD, FABP5, CCNB1IP1, ATP6V0E2, CHKB, PDE3B, PMEPA1, TRIM27, KRT6A, PHLDA1, GDI2, IDI1, EIF3I, WFDC2, ARHGAP15,
CAMK2N1, EIF2S3, MYH6, PLCG1, CSRP3, GPRC5A, FPGS, ITM2A, LY9, ETFB, IL2RG, OPHN1, DIAPH2, PRNP, GVINP1, GSTO1, CAVIN2, LGALS13, NMRK2, USP11, CST3, UBE2E3, RHOA, PURA, UQCR11

Decreased expression (249):
SSBP2, TIMM22, MAP7, SCGB1D2, PROM1, SCGB2A1, CHI3L1, HOXC6, ANPEP, NFATC3, PRPF4, TMPRSS4, SLC3A1, GLOD4, HOXC10, NEAT1, SLC1A1, SCG5, CRIP1, BTG1, NUPR1, CTBP2, SLC38A1, CYP1B1, RNASE1,
AKR1C3, PBX3, PAN2, CDR2L, FLRT3, VNN1, ADIRF, SLC4A4, FTH1, SCGB2A2, ASS1, DEFB1, GSE1, DEPTOR, KAZN, RAP1GAP2, WDR7, GAPDH, BLNK, DPP4, PDZK1, AOC1, EXPH5, SLC35D1, NPR3,
RTN3, ALDH8A1, CLGN, ST18, EGR1, DDAH1, HSD11B1, TWIST1, ZBTB18, IL1R1, GRAMD1C, PCDH9, SCN3A, TFPI2, TNFAIP6, ZDHHC11, ARHGAP29, MAPKBP1, HS2ST1, ALDOB, COL1A2, RAB8A, G0S2, INSM1, NECTIN3,
TRIM8, ATP2A3, DMXL2, VTCN1, MAP1A, MYB, PSMD5, PLXNB2, HOXB2, CD1E, TDO2, PRUNE2, TSPAN12, CALB1, ARHGAP22, MATCAP2, SERPINB2, RAPGEF5, PER2, AGAP1, APMAP, TPD52L1, PRKCI, ZFP36L1, TXN,
GNAI1, AOX1, RAB14, PTGS2, NBPF10, ANXA4, NNMT, KRAS, IMPA2, PILRB, JPT2, IPO13, NT5E, MYRF, TMSB15A, CTSZ, CLIP2, LEPR, ACSM3, ESR1, EMX2, ANGPT1, PELI1, CRYAB, CYP2C8,
SLC39A8, BTF3P11, MT1M, DPYSL2, GBA1LP, AMOTL2, GAREM1, CHAC1, FCGR2B, CPT1A, DPYD, FOXD1, PDGFC, COL3A1, STK38, GUCY1A1, MGLL, GATM, NME5, CUEDC1, KDM5D, OSR2, CYP2E1, KLK11, RAG1,
KRT19, PCCA, DAPK1, MTCL1, TM9SF3, CPM, AKAP12, RND3, CHN2, NOTCH2NLA, ALOX5, MEIS1, PSD3, PKP4, CXCL3, FKBP1B, EHHADH, ARHGEF7, SLC1A3, MZB1, PDGFD, MBD1, RAB40B, ADCY9, PCK1,
VCPKMT, H1-2, TPPP3, VEGFA, EFNB2, FGFR2, S100A14, COL4A3, TFDP2, FXYD2, ZNF395, LIMK2, GBE1, TEX30, PEG10, CDC20, NAV3, DNAJB14, SRD5A1, FAM117A, ERG, PBLD, PTK2B, INSR, AHNAK,
PAPSS2, DDX3Y, NARS1, TMEM176B, GUSB, CPB1, THAP9-AS1, ELANE, BSCL2, HIC2, WT1, PTPN3, PENK, PPP1R3C, PGAP4, H2BC5, FBP1, ALDH1A1, GPNMB, HELLS, LRP2, LARP6, MUC1, CAPN1, PKNOX1,
CUX1, AZU1, PIK3CA, PTPRN2, PPP1R14B, PID1, AKAP8, BBS1, CCZ1B, DGCR8, BCL2L1, IRX5, HOXB6, MTUS1, IFT57, TUBGCP3, NR4A2, CLC, KIAA0930, VAV3, GOT1, UCHL1, DUSP5, LPAR1
